MGS140 Murine quad different severe muscular dystrophies v healthy and less affected animals PMID 16306063
Mus musculus, Enrichr library SysMyo Muscle Gene Sets

Study: PMID:16306063
Set type: genes differentially expressed in disease samples or models against controls
Resource: http://sys-myo.rhcloud.com/

Down-regulated or lower (468):
Fh1, Gria4, Tspan7, Chad, Tmod1, Gpr180, Bckdhb, Kcna7, Psmb4, Nudt3, Abhd8, Mapk12, Rtn2, Aldh1a2, Vwa7, Pfkfb1, Clk3, Capn7, Psmb7, VDAC1SEC1, Lpin1, Sord, Evc, Fah, Ndufs4,
Faf1, Pebp1, Fxr2, Lipe, Plaat1, Twf2, Glrx2, Psmd4, Flnc, Got1, Sgca, Arl4a, Nme6, Ucp1, Glrx3, Crhr2, Cmya5, Apip, Aldh1a3, Timp4, Cox7c, Gyg1, Eno3, Bmal1, Urod,
Hsd17b4, Hsp90ab1, Cfd, Mgst1, Fabp3, Pax4, FZD7ACSS2, Cfap68, Ccrl2, Eif1, Ldha, Phka1, Mxi1, Ramp1, PDGFAPANK1, Ints6, Tnk2, Abca8b, Kmt2a, Adcy9, Aldh2, Tesk1, Satb1, Slc40a1, Plin4,
Irak1bp1, Me1, Map3k4, Yipf7, Bnip3, Fastk, Ptp4a3, Scyl1, Timm8b, Ehd1, Zfp93, HSPA1LKIF3C, Fdft1, Ca14, Fam162a, Nat2, Stim1, Comt, Rai2, Tek, Prdx3, Cyp4a12a, Schip1, Suclg2, Homer2,
CLCN1CLPP, Abca2, Apbb2, Mbd3, Fut2, Tmod4, Scn4a, Nfil3, Agt, Twist1, Csnk2b, Zfp467, Fbxo9, Tbxas1, H3c10, Tcf15, Mafk, Slc35b4, Fabp4, Pctp, Snta1, Acox1, Hexa, Psma3, Gkap1,
Dntt, Rnf11, Vegfb, Gykl1, Hspa9, Akr1b1, Pdzrn3, KEAP1NCOR2, Kcnj8, PITX2MKKS, Hdac3, Tfpt, Arfgap2, Syngr1, Ank, Fnta, Ntrk2, Noa1, Aldoa, Gpi1, H3c11, Rbl1, Pnkp, Dpagt1, Myom1,
Retnla, E4f1, Cobl, Sqor, Sphk2, Ddt, Anapc5, Vdac3, E2f6, Slc7a3, Vamp5, Rtf1, Eps15l1, Pfkl, Fli1, Adh5, Trim54, Fbxo6, Tubd1, St3gal6, Glul, Nsmaf, Gdap1, Ngly1, Snap25,
Selenbp2, Tpk1, Dusp10, Rnf31, Ugt8a, Trpc3, Ech1, Nprl2, Pnpla2, Abcb8, Gm10273, Endou, Igdcc3, Nipsnap2, Ung, Rbm38, Ppp1r1a, Smarcal1, Timm23, Pdlim5, Hic1, Bag3, Epb41l4b, Atp5f1a, Rp9,
Ruvbl2, Eif4e, Hba-a2, Mrpl4, Siah2, Jak2, Pdk2, Ndufa2, Pcx, Art1, Magix, Hspe1, Cdc42, Fem1a, Hdgf, Gsta4, Pmm1, Nit1, Ipo4, Rab12, Ca2, Doc2g, Kif13b, Clpb, Nup210,
Ppp3cc, Inmt, Atf5, Vldlr, Slc25a20, Alas1, Polr2c, Rbfox1, Gstt2, Smim11, Padi2, Ppp1r3c, Eci2, Asb2, Sirt3, Rfng, Gmfb, Adh7, Phb1, Inpp1, H3c8, Dexi, Acadl, Rbl2, Chil3,
Wnt4, Gstz1, Nherf2, Myoz1, Cybrd1, Atf4, Vamp1, Apba3, Sod1, Hoxd4, Polg, Pla2g6, Nppc, Bbs9, Tex9, Rnd2, Zfand3, Ccl24, Park7, Tango2, Ephx2, Adrm1, Rora, Exoc7, Mbd2,
Taf6, H1f2, Smpd1, Cpt1b, Trappc9, Hoxc4, Hba-a1, Cox4i1, Cdk16, Hira, Fbp2, Orm1, Sqstm1, Scd2, Pfkfb3, Nsg2, Adsl, Zfp58, Bcat2, Rilpl1, Dvl1, Usp4, Abcb1a, Prkcq, Cyp2d9,
Nqo1, Aadat, Cox7a1, Ldhb, Ssr4, Cox8b, Habp4, Fkbp4, Ryr1, Ppp1r15a, Ndrg1, Sgcg, Ptpn21, Pde4a, Ptges, Rom1, Dnajb5, Ndufaf3, Psma7, Ebf2, Tnni3, Pygl, Phyh, Fiz1, Lenep,
Polr1d, Zbtb17, Golga3, Rpia, Usp13, Man1a, Carm1, Rnf10, Ugt2a1, PCK1CYBA, Dpysl4, Tfb2m, Cpt2, Slc2a4, Timm17a, Uros, Mrps33, Ankrd2, Impdh2, Mpc1, Xrcc5, Kdr, Ap4s1, Mlycd, Stk11,
Rdh11, Wrap73, Aatk, Slco3a1, Psmb6, Kcmf1, Prkaca, Crym, Endog, Cox6a1, G0s2, Pygm, Apoc1, Vps72, Sprr2d, Rorc, Fmo1, Slc37a4, Actn3, Pla2g5, Ndufb11, Slc22a3, Bckdk, Lhx6, Mdh1,
Wsb1, Ndrg3, Pdcd5, Ptpn13, Gps2, Sox18, Mrps9, Aifm1, Rdh14, Adar, Des, Hsd11b1, Chi3l1, Gm10053, Cycs, Spast, Fmod, Bpnt1, Itpr1, CIB2DAG1, Cacna1e, Lcn5, Acadvl, Cops4, Capn1, Ubl3,
H3c1, Alas2, Thra, Wdr45, Pias2, Ebag9, Sra1, Tmod3, Ccng1, Fn3k, Aox1, Eif3i, Auh, Zscan12, Tcf25, Guk1, Slc16a3, Spock1, Tcf7l1, Cacna1a, Coq8a, Hipk2, Zkscan5, Hyal1, Mtmr1,
Ak1, Sult1a1, Mlxipl, Sod2, Gla, Lrig1, Ethe1, Psmd7, Uxt, Tst, Tbx1, Psme1, Cish, Preb, Ei24, Eci1, Cyp4f14, Idh3g, Gde1, Aurka, DUSP13, Cox6a2, Pde4b, Cidea, Emg1,
Adss1, Rangrf, Ncoa1, Fdx1, Popdc2, Tbx3, Psma6, Hk2, Dnajb2, Tusc2, Nr1h3, Rbbp9, Lgals12, Rab10, Ogdh, Pgk2, Ywhae
